FOXD4L6
Homo sapiens, CM4AI KOLF21J CRISPRi Gene Perturbation Atlas, Harmonizome

Up-regulated genes (259):
ABHD1, ACKR2, ACP7, ADAM29, ADAP1, AHSG, AIFM3, AKT1, ALDH8A1, AMER2, ANGPTL7, ANGPTL8, ANKRD53, ANKRD65, AQP7, ARHGEF16, ARMC10, ASB11, ATP4A, BAHCC1, BANF2, BDH1, BLM, C1orf146, C1orf162,
C20orf202, C3orf22, C4orf17, C7, C8B, C8orf74, CACNG1, CAPN6, CARD16, CASP4, CBL, CBLN2, CCDC7, CCDC9, CCDC9B, CCNI2, CCPG1, CD226, CEACAM8, CEP57L1, CFHR3, CFP, CHRFAM7A, CLEC2L, CLEC9A,
CLIP4, CNR2, CREG2, CTSS, CXCL2, DCAF4L1, DCAF7, DCT, DEFB135, DLX4, DMBX1, DRC1, DSG3, DSPP, DUSP15, DUSP8, EBF2, EEIG1, ELAVL4, ELF4, ELOA2, FAM131C, FAM167B, FAM187B, FAM240A,
FAM9B, FRG2C, FSHR, FUBP3, G0S2, GABRR2, GADL1, GALP, GBX2, GFRA3, GJA3, GJB4, GMNC, GPAT2, GPD1, GPR171, GRIA2, GRK7, GSC2, H2BW2, HIC1, HRH4, HSD3B2, IFI44L, IL1A,
ILDR1, IQCN, IQSEC3, ITGAL, ITGAV, ITGB3, KBTBD2, KCNAB2, KCNK4, KIF5B, KLF2, KLHDC1, KLHDC8A, KLHL31, KLHL6, KYNU, LACC1, LCN10, LIPT2, LOC124900192, LOC124903317, LRCOL1, LRRC15, LUZP2, MAGEA2,
MANEA, MARCHF10, MIP, MMP13, MMP15, MOS, MROH2B, MRPS11, MS4A12, MS4A14, MS4A15, MST1, MTRR, MYL5, NAA20, NEUROD2, NKX6-3, NMNAT2, NMUR2, NOG, NRN1, NT5C1A, NT5C1B, NTSR2, NUDCD1,
NUSAP1, OR10A2, OR2L2, OR2V2, OR4M2, OR52N1, OR56A1, OTP, P2RY13, P2RY6, PAGE4, PCDHAC1, PCDHGA11, PCDHGB2, PCDHGC3, PCYOX1, PDZD9, PENK, PIK3R6, PITX1, PLA2G5, PLAT, PLK5, PLSCR2, PNLIPRP1,
PORCN, PRDM1, PRR20G, PRSS36, PRTN3, PTPA, PTPN7, RASSF6, RGPD8, RNASE11, RNF224, RP1, RTL4, RUMY3, S100P, SAMD5, SDHAF2, SEMG1, SEPTIN12, SERPINA2, SERPIND1, SGK2, SH2D1B, SH2D6, SHC2,
SIGLEC15, SIX1, SLC38A12, SMIM41, SMIM43, SMLR1, SP100, SPAG5, SPART, SPDYE2B, SPHKAP, SPMIP9, SPOCK2, STAT5A, STS, SV2B, TAL2, TARS2, TAS2R19, TBC1D10C, TBC1D26, TEX11, TGFB3, THSD8, TLR1,
TLR7, TMEM26, TMEM86A, TMPRSS11E, TPBGL, TPPP3, TPRX1, TPTE2, TRAM1, TRPC7, TRPM8, TSPOAP1, TWIST1, UBXN11, UGT2A1, UROC1, USF1, USP53, UTRN, UTS2, VCX3A, WNT4, XKR3, XRCC1, ZMYM4,
ZMYM6, ZMYND10, ZNF221, ZNF426, ZNF493, ZNF534, ZNF567, ZNF57, ZNRD2
